# CPC012 PC3 24H-BRD-K89626439-10.0

Organism: Homo sapiens
Source: Enrichr library LINCS L1000 Chem Pert
Set type: genes differentially expressed after treatment with a drug or compound
Resource: https://clue.io/

Up-regulated or higher (21):
APMAP, ARHGAP22, ARHGEF17, ARL2BP, ATP2B1, CASP10, CEBPD, CHD5, CLCNKB, DNAH3, GRB10, HLA-DRA, ITGB3, NPBWR2, PMP22, PMPCA, PNLIPRP2, POP4, RARB, ST3GAL6, TMEM230

Down-regulated or lower (17):
- AOX1 (aldehyde oxidase 1)
- APC2 (APC regulator of Wnt signaling pathway 2)
- ATG9A (autophagy related 9A)
- BTD (biotinidase)
- C19orf53 (chromosome 19 open reading frame 53)
- C2 (complement C2)
- CCDC92 (coiled-coil domain containing 92)
- CCL18 (C-C motif chemokine ligand 18)
- CHRNA3 (cholinergic receptor nicotinic alpha 3 subunit)
- DEPDC5 (DEP domain containing 5, GATOR1 subcomplex subunit)
- GRN (granulin precursor)
- HEBP1 (heme binding protein 1)
- OXCT1 (3-oxoacid CoA-transferase 1)
- PRKACA (protein kinase cAMP-activated catalytic subunit alpha)
- RAB11B (RAB11B, member RAS oncogene family)
- RAI14 (retinoic acid induced 14)
- TIMM9 (translocase of inner mitochondrial membrane 9)
